levamisole-2257
Homo sapiens, Harmonizome dataset CMAP Signatures of Differentially Expressed Genes for Small Molecules

Set type: small molecule perturbation
Association: gene-small molecule associations by differential expression of gene following small molecule perturbation
Measurement: gene expression by microarray

Increased expression (97):
GLS, GM2A, PIP5K1A, ACVR1B, MBNL1, GABRB2, CD3D, HLF, MYOC, CD79B, ZFP36L2, REPS1, LMAN1, TPO, PCK1, ITPR1, CAPN9, FRMPD1, HEY2, ACTC1, ANGPTL2, CCL19, TESMIN, DBP, PRKCI,
EXPH5, ABCA1, CCR5, GAL3ST4, SLCO2B1, SCD5, ACBD4, TNFRSF13B, FST, IL36G, ABCB4, SLC66A3, PFKFB2, HLCS, ITGB1BP2, FAM110B, ITIH2, ASAP3, ZEB1, SH2D3A, PDE10A, KLK8, SDHD, CR1, GJA8,
NR6A1, LDLR, AQP3, ETV7, DYNC1LI2, FBLN1, CFAP410, PPFIBP2, MINK1, MRC2, CA9, SRGN, PKP2, IRF2BP1, HBEGF, DNASE2B, CTNNA1, FOLR2, ZNF304, SDC2, RHBG, CST8, RHEB, KIF25, ZFP64,
LHX1, GRM7, BEST2, PDE4DIP, SAP30, CSF1R, CTIF, GRIK1, SLC17A9, SLC19A1, AKAP13, TP53I11, COL6A1, USB1, CYP2A7, SNAP25, TFAP2A, ETV5, NR2E3, KLHL25, HIPK3, NPR1

Decreased expression (100):
- NIPAL2 (NIPA like domain containing 2)
- SMAD5 (SMAD family member 5)
- ACADS (acyl-CoA dehydrogenase short chain)
- VIM (vimentin)
- KCTD7 (potassium channel tetramerization domain containing 7)
- KCNK12 (potassium two pore domain channel subfamily K member 12)
- RAB3IL1 (RAB3A interacting protein like 1)
- GNG13 (G protein subunit gamma 13)
- RGS17 (regulator of G protein signaling 17)
- ASAP1-IT1 (ASAP1 intronic transcript 1)
- PPP2R3B (protein phosphatase 2 regulatory subunit B''beta)
- VGF (VGF nerve growth factor inducible)
- METTL25B (methyltransferase like 25B)
- CTDSP1 (CTD small phosphatase 1)
- RUNDC3B (RUN domain containing 3B)
- BAHCC1 (BAH domain and coiled-coil containing 1)
- TIGD6 (tigger transposable element derived 6)
- KRT24 (keratin 24)
- SAYSD1 (SAYSVFN motif domain containing 1)
- MVP (major vault protein)
- TLE5 (TLE family member 5, transcriptional modulator)
- NXPH4 (neurexophilin 4)
- ARHGAP4 (Rho GTPase activating protein 4)
- TNFRSF11A (TNF receptor superfamily member 11a)
- ZNF10 (zinc finger protein 10)
- SKI (SKI proto-oncogene)
- SUZ12P1 (SUZ12 pseudogene 1)
- H2BC11 (H2B clustered histone 11)
- DNAH17 (dynein axonemal heavy chain 17)
- B3GNT3 (UDP-GlcNAc:betaGal beta-1,3-N-acetylglucosaminyltransferase 3)
- ARID3B (AT-rich interaction domain 3B)
- ZNF611 (zinc finger protein 611)
- PLD3 (phospholipase D family member 3)
- GNG4 (G protein subunit gamma 4)
- ZNF136 (zinc finger protein 136)
- MXD3 (MAX dimerization protein 3)
- OSMR (oncostatin M receptor)
- ALG12 (ALG12 alpha-1,6-mannosyltransferase)
- PLEKHA6 (pleckstrin homology domain containing A6)
- LAMB3 (laminin subunit beta 3)
- ZIC3 (Zic family zinc finger 3)
- B3GNT4 (UDP-GlcNAc:betaGal beta-1,3-N-acetylglucosaminyltransferase 4)
- HIVEP3 (HIVEP zinc finger 3)
- TM7SF3 (transmembrane 7 superfamily member 3)
- YY2 (YY2 transcription factor)
- SRPX (sushi repeat containing protein X-linked)
- NR1D2 (nuclear receptor subfamily 1 group D member 2)
- TAOK1 (TAO kinase 1)
- TCHH (trichohyalin)
- PIGQ (phosphatidylinositol glycan anchor biosynthesis class Q)
- GMEB1 (glucocorticoid modulatory element binding protein 1)
- MRM1 (mitochondrial rRNA methyltransferase 1)
- CACNA1H (calcium voltage-gated channel subunit alpha1 H)
- RASSF2 (Ras association domain family member 2)
- FHOD1 (formin homology 2 domain containing 1)
- ZNF324 (zinc finger protein 324)
- RASL11B (RAS like family 11 member B)
- CILP (cartilage intermediate layer protein)
- GCNT1 (glucosaminyl (N-acetyl) transferase 1)
- PLAC1 (placenta associated 1)
- FADS2 (fatty acid desaturase 2)
- DNAJC28 (DnaJ heat shock protein family (Hsp40) member C28)
- CD82 (CD82 molecule)
- H1-3 (H1.3 linker histone, cluster member)
- S100A9 (S100 calcium binding protein A9)
- ZNF37BP (zinc finger protein 37B, pseudogene)
- UPP1 (uridine phosphorylase 1)
- SETD1A (SET domain containing 1A, histone lysine methyltransferase)
- C3 (complement C3)
- PYHIN1 (pyrin and HIN domain family member 1)
- FAAP100 (FA core complex associated protein 100)
- POMT2 (protein O-mannosyltransferase 2)
- ZNF862 (zinc finger protein 862)
- TRPC5 (transient receptor potential cation channel subfamily C member 5)
- LRRC49 (leucine rich repeat containing 49)
- PTPRU (protein tyrosine phosphatase receptor type U)
- RPL13P5 (ribosomal protein L13 pseudogene 5)
- C22orf46P (chromosome 22 open reading frame 46, pseudogene)
- TBC1D2 (TBC1 domain family member 2)
- KLHL28 (kelch like family member 28)
- KIAA0894
- CAMK4 (calcium/calmodulin dependent protein kinase IV)
- PRDM16 (PR/SET domain 16)
- GRPR (gastrin releasing peptide receptor)
- FBXW4P1 (F-box and WD repeat domain containing 4 pseudogene 1)
- EFNA3 (ephrin A3)
- GNG7 (G protein subunit gamma 7)
- ADM (adrenomedullin)
- SGCG (sarcoglycan gamma)
- CAPN15 (calpain 15)
- PLEKHO2 (pleckstrin homology domain containing O2)
- HOXA4 (homeobox A4)
- MEFV (MEFV innate immunity regulator, pyrin)
- NALF2 (NALCN channel auxiliary factor 2)
- PCSK7 (proprotein convertase subtilisin/kexin type 7)
- LINC00597 (long independently transcribed non-coding RNA 597)
- ZNF76 (zinc finger protein 76)
- RPL23AP32 (ribosomal protein L23a pseudogene 32)
- DGAT1 (diacylglycerol O-acyltransferase 1)
- XYLT2 (xylosyltransferase 2)
